caffeic acid-5352
Homo sapiens, Harmonizome dataset CMAP Signatures of Differentially Expressed Genes for Small Molecules

Set type: small molecule perturbation
Association: gene-small molecule associations by differential expression of gene following small molecule perturbation
Measurement: gene expression by microarray

Increased expression (98):
AGGF1, ALPK1, AP2A2, AP4E1, APBB2, APOBEC3C, APOC1, ARL2BP, ARVCF, ATP6V0A1, ATP9A, BAZ1B, C19orf73, C5AR2, CAMK1, CASP9, CD44, CDC25A, DAPP1, DAXX, DNMT3A, DOK1, DTNA, DYRK1B, DZANK1,
E2F4, EFNA5, ERN2, EVI5, EWSR1, FAM120C, FAM131A, FGD1, FLOT1, GABRB2, GARRE1, GK2, GSTA4, H2AC14, HCFC1, HLA-E, HNRNPU, HPS1, INPP5J, INSR, IRF4, ITGB1, KCNAB1, KLHL22, LAMB3,
LIG3, LYRM9, LYST, MAP1B, MAPKAPK2, MCM3AP, MEFV, MPPE1, MYOF, N4BP1, NCR2, NIPAL2, NMT2, NOD1, OGFOD2, PCSK6, PDCD2, PIP5K1A, PPIA, PPIL2, PPP6R2, PRF1, PSTPIP2, PTPRCAP, RGS10,
RPL35A, SF3B3, SH2B1, SH3BP2, SIX1, SLC16A4, SLC35C1, SMA4, SOCS1, SPINK5, SSX3, STK11, TRPC1, TTC23, TWF2, UBE3B, UBTD1, VPS37A, ZBTB22, ZMYM6, ZNF286A, ZNF442, ZNF79

Decreased expression (99):
- ZNF787 (zinc finger protein 787)
- C1orf159 (chromosome 1 open reading frame 159)
- MAPKBP1 (mitogen-activated protein kinase binding protein 1)
- C14orf132 (chromosome 14 open reading frame 132)
- APOBEC3B (apolipoprotein B mRNA editing enzyme catalytic subunit 3B)
- ZNF654 (zinc finger protein 654)
- ABCA3 (ATP binding cassette subfamily A member 3)
- ZNF189 (zinc finger protein 189)
- MBOAT2 (membrane bound glycerophospholipid O-acyltransferase 2)
- EDEM1 (ER degradation enhancing alpha-mannosidase like protein 1)
- XRCC3 (X-ray repair cross complementing 3)
- TNRC6B (trinucleotide repeat containing adaptor 6B)
- IFITM1 (interferon induced transmembrane protein 1)
- PMM1 (phosphomannomutase 1)
- PLCG2 (phospholipase C gamma 2)
- ZNF276 (zinc finger protein 276)
- SFT2D2 (SFT2 domain containing 2)
- NDE1 (nudE neurodevelopment protein 1)
- AEN (apoptosis enhancing nuclease)
- SLC41A3 (solute carrier family 41 member 3)
- CDK9 (cyclin dependent kinase 9)
- BACE1 (beta-secretase 1)
- CRABP1 (cellular retinoic acid binding protein 1)
- DDX31 (DEAD-box helicase 31)
- UTP6 (UTP6 small subunit processome component)
- TLN1 (talin 1)
- DENND4B (DENN domain containing 4B)
- FAN1 (FANCD2 and FANCI associated nuclease 1)
- SGTA (small glutamine rich tetratricopeptide repeat co-chaperone alpha)
- KLHL26 (kelch like family member 26)
- WDR19 (WD repeat domain 19)
- MAP3K4 (mitogen-activated protein kinase kinase kinase 4)
- SNX16 (sorting nexin 16)
- TMEM260 (transmembrane protein 260)
- SLC2A8 (solute carrier family 2 member 8)
- GFRA1 (GDNF family receptor alpha 1)
- ZNF329 (zinc finger protein 329)
- SPANXC (SPANX family member C)
- CLDN4 (claudin 4)
- TGFB3 (transforming growth factor beta 3)
- VPS39 (VPS39 subunit of HOPS complex)
- THOP1 (thimet oligopeptidase 1)
- TRMU (tRNA mitochondrial 2-thiouridylase)
- B4GALNT1 (beta-1,4-N-acetyl-galactosaminyltransferase 1)
- STK16 (serine/threonine kinase 16)
- RNF121 (ring finger protein 121)
- DHCR24 (24-dehydrocholesterol reductase)
- LINS1 (lines homolog 1)
- LYPD1 (LY6/PLAUR domain containing 1)
- MXD3 (MAX dimerization protein 3)
- CIAO3 (cytosolic iron-sulfur assembly component 3)
- THAP1 (THAP domain containing 1)
- PHGDH (phosphoglycerate dehydrogenase)
- ZNF623 (zinc finger protein 623)
- TMEM38B (transmembrane protein 38B)
- BABAM1 (BRISC and BRCA1 A complex member 1)
- SEMA4A (semaphorin 4A)
- BBS7 (Bardet-Biedl syndrome 7)
- FAM193A (family with sequence similarity 193 member A)
- FGD6 (FYVE, RhoGEF and PH domain containing 6)
- RHOC (ras homolog family member C)
- FRAT1 (FRAT regulator of Wnt signaling pathway 1)
- LMNB2 (lamin B2)
- IFI6 (interferon alpha inducible protein 6)
- PCOLCE2 (procollagen C-endopeptidase enhancer 2)
- NR1H3 (nuclear receptor subfamily 1 group H member 3)
- FKBP10 (FKBP prolyl isomerase 10)
- PHACTR4 (phosphatase and actin regulator 4)
- NABP2 (nucleic acid binding protein 2)
- SUSD6 (sushi domain containing 6)
- FPGT (fucose-1-phosphate guanylyltransferase)
- TPST1 (tyrosylprotein sulfotransferase 1)
- ZNF586 (zinc finger protein 586)
- GMIP (GEM interacting protein)
- H1-3 (H1.3 linker histone, cluster member)
- PAQR6 (progestin and adipoQ receptor family member 6)
- CRYBG3 (crystallin beta-gamma domain containing 3)
- DNAJC13 (DnaJ heat shock protein family (Hsp40) member C13)
- CCNE1 (cyclin E1)
- ZNF408 (zinc finger protein 408)
- REPS2 (RALBP1 associated Eps domain containing 2)
- GTPBP2 (GTP binding protein 2)
- ZNF324 (zinc finger protein 324)
- ZNF7 (zinc finger protein 7)
- ISG15 (ISG15 ubiquitin like modifier)
- INSIG2 (insulin induced gene 2)
- NCAPD3 (non-SMC condensin II complex subunit D3)
- ATG4A (autophagy related 4A cysteine peptidase)
- CTNNBIP1 (catenin beta interacting protein 1)
- FOXJ2 (forkhead box J2)
- BCL2L13 (BCL2 like 13)
- CSTF3 (cleavage stimulation factor subunit 3)
- RASSF1 (Ras association domain family member 1)
- THNSL1 (threonine synthase like 1)
- PPL (periplakin)
- RBM42 (RNA binding motif protein 42)
- VPS33A (VPS33A core subunit of CORVET and HOPS complexes)
- ZNF273 (zinc finger protein 273)
- TOGARAM1 (TOG array regulator of axonemal microtubules 1)
